Atf6 tamoxifen-induced activation mouse GSE8322 sample 1473
Mus musculus, Enrichr library Gene Perturbations from GEO

Study: GSE8322
Set type: genes differentially expressed after knockdown, knockout, mutation or overexpression of the named gene
Resource: http://www.ncbi.nlm.nih.gov/geo/

Up-regulated or higher (357):
1200015M12Rik, 2310002L09Rik, Acadm, Acat1, Actg1, Actr3, Adam9, Adk, Akr1b1, Aldh6a1, Ankrd1, Anxa5, Apobec2, Apoo, Arl1, Arpc3, Atf4, Azin1, B2m, BC094435, Cacybp, Calm2, Calu, Canx, Capza2,
Cat, Cav1, Ccdc90b, Ccl2, Ccn2, Ccng1, Cct2, Cct6a, Cd164, Cd81, Cdc42, Cep20, Cetn3, Cfl2, Chchd2, Ckmt2, Clic5, Cnbp, Col3a1, Corin, Cox17, Cox6c, Coxfa4, Cpe, Cs,
Csrp3, Scp2, Ctla2a, Ctnna1, Ctss, Cyb5a, Dazap2, Dbi, Dcn, Ddx5, Dek, Dhx15, Dmxl1, Dnajb11, Dnajb4, Dnajb9, Dnajc3, Dsp, Dstn, Dynlt3, E430024C06RIK, Eef1a1, Ehd4, Eif1a, Eif2s2,
Eif3e, Eif3j1, Eif4a1, Eif4a2, Eif5, Emc2, Erdr1x, Erh, Ero1a, Esd, Etfa, Fabp4, Far1, Fhl1, Fhl2, Fkbp3, Gadd45g, Gcsh, Ghitm, Ginm1, Gja1, Cycs, Gm10268, Gm10269, Gm11847,
Gm12191, Gm12508, Gm13363, Gm13430, Gm16409, GM19420, Gm19579, Gm2710, Gm3150, Gm4076, Gm5526, Gm7334, Gm9790, Got1, Grn, Gsn, Gsto1, Gvin1, Gyg1, H1f2, H2az1, H2bc13, H2bc4, H3f3a, H3f3b,
H3f5, Hadhb, Herpud1, Hint1, Hmgb1, Hmgcs1, Hmgn1, Hnrnpa2b1, Hnrnpa3, Hnrnpdl, Hnrnpf, Hnrnpk, Hprt1, Hsp90aa1, Hsp90b1, Hspa5, Hspa8, Hspd1, Hspe1, Idh3a, Ier3, Ifi205, Ifrd1, Immp1l, Isca1,
Ivns1abp, Kpna2, Lamp2, Lamtor5, Laptm4a, Dld, Lilrb4a, LOC100044627, LOC100048552, LOC100503055, LOC100503721, LOC630855, Lpl, Lum, Ly6a, Lyz1, Lyz2, Malat1, Manf, Mbnl2, Mcts1, Mdh1, Mettl9, Mff, Mgp,
Micos10, Mmadhc, Morf4l1, Morf4l1-ps1, Morf4l2, Mrps33, Msn, Mt2, Mtx2, Myl12a, Myl6, Nckap1, Ndfip1, Ndufa5, Ndufb3, Ndufb6, Ndufs1, Neat1, Nexn, Nme2, Nnt, Npm1, Nppa, Nppb, Nptn,
Nucleolin, Oat, Oaz1, Oaz1-ps, Otud6b, Pacsin2, Paics, Pcna, Pdcl3, Pdha1, Pdhb, Pdia3, Pdia4, Pdia6, Pdlim5, Pgk1, Phyh, Picalm, Pin1, Pkia, Pln, Pno1, Polr2g, Polr3k, Pomp,
Ppa1, Ppia, Ppm1b, Ppp1cb, Prdx1, Prdx3, Prkar1a, Prnp, Psma2, Psma3, Psma4, Psma5, Psma7, Psmb4, Psmc6, Psmd12, Psmd14, Psmd6, Ptma, Qdpr, RAB1, Rab18, Rab2a, Rab5a, Rabggtb,
Ran, Rap1a, Rap1b, Rbbp7, Rbis, Rcan1, Rgs5, Rheb, Rhoa, Rhoq, Rnf115, Rpl10, Rpl11, Rpl12, Rpl13a, Rpl14, Rpl14-ps1, Rpl15, Rpl21, Rpl22, Rpl23, Rpl3, Rpl31-ps12, Rpl34, Rpl35,
Rpl35a, Rpl36al, Rpl36a, Rpl37rt, Rpl39, Rpl4, Rpl5, Rpl6, Rpl7, Rpl8, Rpl9, Rps15a, Rps20, Rps23, Rps24, Rps25, Rps26, Rps27a, Rps27l, Rps3a1, Rps5, Rps6-ps4, Rps7, Rrad, Rras2, Rtn4,
Sar1b, Sarnp, Cd36, Sdcbp, Selenof, Sem1, Septin7, Serinc1, Spp1, Sh3bgrl, Skp1, Slc25a4, Slmap, Smpx, Snap23, Snrpe, Snx2, Socs3, Spcs3, Sptssa, Srgn, Srp14, Srp19, Srp54a, Srsf5,
Ssr3, Sub1, Sucla2, Sumo2, Taf13, Tax1bp3, Tbcb, Timm17a, Timm23, Tmed2, Tmem70, Tmsb4x, Tnfrsf12a, Tomm20, Tpm4, Trappc6b, Tuba1b, Uba3, Ubb-ps, Ube2e1, Ugp2, Uqcrb, Uqcrc2, Uqcrfs1, Usp28,
Vbp1, Vcp, Vdac3, Vps35, Vti1b, Xpo1

Down-regulated or lower (243):
Rpl36, Gapdh, Ctsd, Rabac1, Gm10293, Ephx2, Vldlr, Tuba8, Ptgds, Tnnc1, Snx17, Tle5, Eif5a, Mt1, Got2, Atp5f1d, Sgca, Itgb1bp2, Ndufb2, Smpd1, 3000002C10Rik, Hsp90ab1, Crip2, Mapkapk2, Rps17,
Cmya5, Fitm1, Atp2a2, Atp5f1c, Cct7, Rpl3l, Tma7, Ldha, Esr1, Casq2, Ndufs2, Cst3, Ldb3, Ndufb11, Apbb1, Cryab, Tns1, Mrps21, Plec, Rps2, Acta1, Rplp2, Cpt1b, Prdx5, Tmem205,
Pgam2, Ttn, Ndufb4, Aldoa, Ndufb7, Gstm2, Rpl41, Lgals1, Cdc34, Oxct1, Gsta4, Eif3k, Mb, Grcc10, Slc25a39, Ndufa7, Cox5b, Ogdh, Pkm, Ckm, Get3, Rps10, Ndufa12, Atp5me, Ndufs3,
Obscn, Ak1, Ndufc1, Cox8b, Dnajc15, Vegfb, S100a1, Actn2, Ndufa11, Eno3, Gpc1, Tecr, Ndufv1, Egln1, Sord, Wbp1, Bsg, Slc2a4, Myo18a, Ndufa3, Ndufa8, Sqstm1, Ndufb9, Map1lc3a, Naa38,
Inpp5a, Eif3f, Drap1, Snrk, Rps14, Pgp, Chchd10, 6720475J19Rik, Mknk2, Map7d1, Myom1, Ndufs7, Gm5805, Comt, Fmc1, Ndufb10, Capns1, Gpi1, Nrap, Rps18-ps6, Arhgdia, Atp5mc3, Slc25a3, Pfkm, Rplp0,
Prpf19, Rpl28, Actb, Alkbh7, Mrpl23, Ndufs8, Fxyd1, Gm6402, Gpx3, Fth1, Park7, Actc1, Pink1, Psap, Atp5f1b, Acaa2, Atp5mk, Depp1, Eci1, Trim54, LOC100505088, Pygm, Lpin1, Hcfc1r1, Rps15,
Atp5po, Ndufa1, Gpx4, Creg1, Ndufa13, Fabp3, Ddit4, Pdk2, Hopx, Myl2, Idh2, Prdx2, Mybpc3, Tmem147, Hspb6, Eif3i, Eef2, Ndufb8, Ndufv2, Eef1a2, Mrpl30, Rpl18a, Ndufa9, Popdc2, Ndufs6,
Myh6, Fam174b, Rpl10a, Fau, Rpl27, Rps27rt, Atp5f1e, Tnni3, Hba-a2, Hrc, Atp1a1, Ldhb, Uqcr11, Rps11, Cox4i1, Gstp1, Des, Cyc1, Rps28, Wfs1, Calr, Tuba4a, Nudt8, Atp1a2, Tcap,
Pebp1, Myh7, Ech1, Usp2, Acadvl, Sdhb, Ndufb5, Uqcrc1, Ndufv3, Myoz2, Phb2, Myl3, Tesc, Aco2, Tpi1, Idh3g, Asb2, Etfb, Use1, Hspb1, Mfn2, Pygb, Atp5mf, Coq8a, Uba52,
Cisd3, Hspb7, Rpl19, Cox6a2, Hadha, Macrod1, Trp53inp2, Ndufa10, Hbb-b1, 2310061I04Rik, Sorbs1, Mcrip2, Tacc2, Atp5pd, Dag1, Cox7a1, Gstk1, Atp6v0c
